Human CD4+lyphocytes 29 years vs 52 years GSE62373 aging:153
Homo sapiens, Enrichr library Aging Perturbations from GEO

Study: GSE62373
Set type: genes differentially expressed between older and younger samples
Resource: http://www.ncbi.nlm.nih.gov/geo/

Up-regulated or higher (317):
STAG3, IRF1, RIMS4, PCED1B, APBB3, SLC46A2, HOXA6, RPS4Y2, NKG7, TMEM140, ACOD1, CYP17A1, GZMH, HOXB2, VPS11, RAB40C, IL17C, DEFB121, DIPK1A, PSORS1C1, CXCL1, ESM1, YJU2, RWDD2B, CHPT1,
WNT10A, ARMC6, ACTN4, FAM170B, ZFY, ZBBX, LGI4, ADARB2, S100A1, DNAJC15, LGALS12, SHFL, TERF2IP, FKBP4, TRIM51, IDO2, PRF1, MDGA1, KRT17, PLD2, G0S2, SMIM3, SLC16A2, PAN2, RHOB,
CHORDC1, IRX6, M1AP, SPRYD3, SYT11, C3orf36, TPI1P2, ADAM7, PARP10, STAT4, CCSER2, SSC4D, PDE4D, NDUFS2, SPRR4, SLC25A22, OASL, VSX2, ADAMTS17, FBXL20, SOX13, HCP5, TXNIP, HSPA1B, BHLHE40,
SLC10A3, TTC7B, ZNF358, ZNF772, DNAI2, KDM5D, COL20A1, SNHG11, AP3M2, CACNB3, OR10V1, CFL2, EIF5B, VWA3A, GZMA, ACAD9, CRYBG1, SC5D, VAX2, EOMES, NSG2, ARHGEF40, GDPD4, SNAPIN, PIK3R3,
AIM2, IER2, CLEC2B, PAM, RABEP1, THEMIS2, PEX6, MSI1, ZNF683, ASNSD1, VWA7, CCL4L1, NR4A2, NUDT17, CELA3B, COL1A1, ADRB2, EPYC, PRR16, FAAP24, THBS1, DUSP2, BRD2, MAS1, PCID2,
NBEAL2, HCN3, FASN, LAS1L, FBXW4, SH2D2A, ACTA2, GBP1, MUC6, TNF, TNFRSF10C, FIBCD1, NALF2, CRACR2B, CPSF1, GLIPR1L2, SOX8, MUSK, OR2W5, CIAO3, CD69, ARB2A, MUSTN1, DDIT4, RBCK1,
TAMALIN, DYNAP, CAMK1G, STRN3, TRIM22, KIZ, GK2, MIAT, PDE3B, SP6, SIPA1L3, KCNH4, SLC33A2, RARRES2, DDX3Y, SNHG15, XBP1, MCOLN2, KRT9, KY, RSPO3, LOC101928714, ADCY2, PROK2, DPYSL5,
TP53INP2, LUZP2, CLECL1, IRX1, PINK1, MXD4, CALHM1, GP1BA, GRAP2, LUZP1, HSPH1, OR1L8, NNMT, PMAIP1, MOB1A, DUSP8, SLAMF7, LOC401052, ACTRT1, CCL20, CREBL2, SMG1P5, CD1A, RPS4Y1, U2SURP,
ZNF600, MMP14, NUP58, ZHX2, SLC25A23, EIF1AY, KRTAP10-11, CD1C, FGFBP3, TASOR, CBS, SLC25A48, MAFA, GZMB, PRDM6, RGPD2, GJB2, PDSS2, DHRS13, IGFBP3, RP1L1, RGMA, NFS1, SLC7A5, CCDC60,
GBP5, CFAP410, F2R, HERC5, RAPGEFL1, CCL23, RBPJL, CTSW, ELMOD3, FAM117A, IL1B, FEV, HLA-C, GDPD5, GLUD2, VPS37D, CD80, AQP6, PPP1R14A, IFNG, TWIST1, ALPG, RGS14, CCL3, MMP3,
HDHD3, PIEZO1, HEATR1, GSDMD, S100A2, JOSD1, ELL, FEZ1, FMO2, ZNF317, TUG1, GALNT14, IGFL3, TMEM175, IL6, STOM, LRRC32, RAB6B, LOC100506136, ADRA1D, IL18RAP, IGF2BP1, CEACAM22P, SRSF6, KRT23,
GPR119, RND2, DEFB123, UTP4, CCL3L3, KLRG1, STK25, KRT3, SOCS1, CCL5, TMEM150A, ASH1L, FOSB, CST7, OR1G1, TPSG1, GZMK, SYTL5, SUGCT, RIPOR3, MLH3, CD164, PRR14L, MYOZ1, PRKACG,
EPSTI1, IL1A, TTC16, OR52D1, ESAM, FZD8, REEP4, SLC39A8, VNN1, THOC2, LRP2BP, CLCA4, DPYSL4, CCL3L1, PITPNA, USH1G, NAF1

Down-regulated or lower (283):
ABCA1, ACP5, ACTN1, AGMAT, AHI1, ALDH2, ALG5, ALKBH8, ANKRD55, ANPEP, AP1S1, AP4E1, ARG2, ARHGAP10, ARL17A, ARRDC5, ASGR1, ATP5MK, ATP6V1A, BAGE5, BASP1, BEX2, BEX3, BEX5, BMP2K,
BORCS7, BRI3, BTK, C12orf57, C3AR1, C5AR1, CA2, CA5B, CAMP, CCDC77, CCR1, CD27, CD93, CDK5R1, CEBPA, CEP68, CERS6, CHCHD3, CHURC1, CLDN23, CNIH4, CORO1C, CPVL, CRIP2, CRISPLD2,
CRYZ, CSGALNACT1, CST3, CSTB, CTSZ, CUEDC1, CXXC5, CYB5A, CYP1B1, DAB2, DBH, DDX6, DEFA1, DEFA1B, DEFA3, DGCR2, DNAJC30, DNPH1, EEIG2, EGR2, EID2, EMP1, ENG, EPHX2, ERGIC1,
EXOSC4, FAM161A, FAM174B, FBLN7, FBRSL1, FCER1G, FHOD1, FLNB, FLVCR2, FOLR3, FPR3, FUNDC1, FUOM, GATC, GHDC, GNG11, GNG8, GPCPD1, GPR35, GPR84, GPX1, GPX4, GPX7, GRN, GSDME,
GSTM1, GSTM3, GSTO1, GTF2H5, GZMM, HAVCR2, HDAC4, HEBP2, HES4, HK3, HLA-A, HLA-DMB, HLF, HMOX1, HPSE, HTRA1, ID3, IFITM3, IFNGR2, IGFBP7, IKZF3, IL10RB, IL13RA1, IL17RA, IRAG2,
IRAK3, ITGAM, ITGAV, ITGB3BP, JARID2, KAT2B, KPNA5, LAGE3, LAPTM4B, LGALS1, LHFPL2, LIAT1, LILRA2, LINC00339, LMO2, LRRFIP1, LRRN3, LSM3, LSM7, LY86, LY96, LYZ, MANBA, MARCKSL1, MCEMP1,
MED17, MEF2A, METTL2A, MFF, MFHAS1, MFSD1, MGST2, MMP28, MN1, MPP1, MRPL23, MRPS24, MRTFA, MS4A6A, MSRB1, MT1A, MT1E, MT1F, MT1X, MTMR11, MTSS1, MYL6B, NAA60, NDUFB11, NDUFB3,
NDUFB6, NDUFB7, NDUFS4, NDUFS5, NINJ2, NMB, NME4, NOD2, NOG, NOPCHAP1, NR2C2, NRROS, NUDT5, OAF, OCIAD2, OLIG1, OSBPL8, PECAM1, PGM2L1, PITPNC1, PKIA, PLAU, PLBD1, PLLP, PLXDC2,
POLR2J, POM121, PRDX5, PRMT2, PTAFR, RAB31, RAB32, RABEPK, RBIS, RBX1, RENBP, RGMB, RMND1, RN7SK, RNF175, RNU11, RPAP1, RWDD3, S100A10, SAMD1, SCPEP1, SEPTIN6, SERF2, SERPINE2, SETD9,
SF1, SFMBT2, SH3BGRL2, SH3YL1, SHTN1, SIGLEC10, SLC16A10, SLC25A37, SLC35E3, SLC49A4, SNAPC5, SNORD13, SNRNP25, SPI1, SPINK1, SPIRE1, SPRED1, SRD5A1, SSBP1, SSH1, ST3GAL6, SWI5, SYK, TACSTD2, TBXAS1,
TIMP1, TIMP2, TLR1, TM6SF1, TMEM160, TMEM39B, TMEM51, TMSB10, TMSB15B, TNFRSF18, TNIK, TNS3, TOMM5, TPST1, TSPAN14, TSPAN5, TST, TXNDC17, TYMS, TYROBP, UBA52, UBN2, UCP2, VAMP5, VRK1,
WASHC2A, WIPI1, XIST, XYLT1, YBX3, ZFHX3, ZMIZ1, ZNF502
